Methamphetamine-Associated Psychosis Preliminary Report GSE74737 1
Homo sapiens, Enrichr library RNAseq Automatic GEO Signatures Human

Study: GSE74737
Set type: genes differentially expressed between conditions of a GEO RNA-seq study

Up-regulated or higher (250):
ABHD16B, ABHD4, ABR, AC000041.8, AC006987.4, AC009060.1, AC009487.6, AC010886.2, AC073333.1, ADAM15, AF111168.1, AGO1, AIM2, AL078584.1, AL136097.1, AL365273.1, AL513412.1, AL590235.1, ALPK2, AMPD3, ANAPC15, ANG, ARCN1, ARHGAP19-SLIT1, ARHGAP31,
ARNT, ATRIP, ATXN7L3, B3GNT9, BAZ2A, BCL2L11, BLVRA, BMF, BPI, CAMP, CCDC159, CCDC97, CCND1, CD4, CD68, CDK11A, CDYL2, CEACAM1, CENPBD2P, CFAP276, CH17-260O16.1, CHMP2A, CITED4, CLASRP, CLCN4,
CLTCL1, CNOT3, CNTN2, COASY, CRB2, CS, CSTB, CTD-3214H19.16, DCPS, DEDD, DHDDS, DNAJC14, DPF2, DUSP16, DUX4L37, DUX4L50, DYNLRB1, DZIP1L, EDEM1, EIF1AXP1, ELF4, ELK1, EMILIN2, EPHB2, ERV3-1,
ESPN, ETV5, ETV6, EVI2B, FAM193A, FGF1, FKBP9, FN3KRP, FO538757.1, FXYD5, FXYD6, GABRR2, GANC, GORASP1, GPR15, GPR162, GPR68, GS1-114I9.3, HM13, HNRNPUL1, IFFO1, IGHG2, IGHGP, IGHJ4, IGHV2-70,
IGHV3-49, IGKV1D-13, IGKV2D-28, IGKV3D-15, IGLC1, IGLC2, IGLL5, IGLV1-47, IGLV1-51, IGLV2-11, IGLV2-14, IGLV3-1, IGLV3-25, IGLV7-43, IL2RG, ISG20L2, KCNJ10, KHSRP, KRT18P4, LCAT, LCN2, LOC102723475, LPL, LRRC37A, LRSAM1,
LRTOMT, LSM12P1, LY86, MAML2, MAN2B1, MIDEAS, MLF2, MT-ATP6, MT-ATP8, MT-CO1, MT-CO2, MT-CYB, MT-ND1, MT-ND4, MT-ND4L, MTCO3P11, MTHFSD, MYPOP, NBPF26, NCOA6, NDE1, NDRG1, NEBL, NELFCD, NFATC1,
NFYC, NLRP1, NSF, NSFP1, PARM1, PATL1, PEA15, PER1, PFKM, PGM5P2, PI3, PIWIL4, PLAGL2, PLCH1, PMS2P5, POLA2, PPP1R10, PPP1R11, PPP1R1C, PPP1R3G, PRAF2, PRCC, PRDM8, PRMT2IP, R3HDM2,
RAC2, RALGPS1, RELA, RNF185, RP11-329A14.1, RP11-577H5.1, RP11-667M19.9, RP11-793H13.10, RP11-98J23.2, RP13-104F24.1, RP4-576H24.2, RP4-576H24.4, RP5-1022E24.6, RPL23AP34, RTN1, RUSC2, SAP130, SASH1, SAXO4, SCIMP, SERPINA1, SF3A1, SF3A3, SF3B4, SIRPA,
SLC1A4, SLC2A9, SLC35A4, SLC7A7, SLPI, SMARCC2, SMURF2P1, SOX12, SPSB1, SRGAP2, SRPRA, STAG3, STK32B, STX16-NPEPL1, SUGP1, SUOX, SVIL2P, TCEA2, TEX261, TGIF2-RAB5IF, TGM5, TM9SF4, TMEM200A, TMSB4XP6, TNFAIP3,
TNFSF13, TOMM34, TPP1, TRAPPC1, TRIM14, TSPAN18, TTLL13, U2AF1L4, UBAP2L, UBE2Q1, USP21, VAT1, VSIG4, WAS, XYLT1, ZC3H11D, ZMIZ1, ZNF333, ZNF384, ZNF385A, ZNF579, ZNF8-ERVK3-1, ZNF821, ZNF865, ZNRF1

Down-regulated or lower (250):
SLC30A5, SLC30A1, GON7, DYRK2, RP1-164L12.1, EIF1AX, KLHL9, EEF1AKMT2, GPR180, TRAPPC6B, TAS2R10, RPS4XP5, CCDC82, NFYB, MBLAC2, SLC35A3, IMPA1, BNIP3P40, GXYLT1, ARL9, MTMR9, ARL5A, MTRNR2L11, SCAI, GTPBP10,
PURA, ALG6, NUS1, HTATSF1P2, CFAP210, ETFA, SIKE1, ZNF529, ZNF268, SREK1, PHF6, TMEM168, ALG10B, LRRC37A3, PYURF, ZMYM1, ARL6, GNPNAT1, CNOT6L, KLRF1, HIGD1A, SETDB2, PHOSPHO2, PANK3, SCOC,
DENND6A, RP11-598P20.3, TASOR, MSMO1, BEX5, SEPTIN14, BMI1, NAA30, RO60, AC069063.2, DIMT1, EIF5A2, FEM1B, PCMTD1, KCNIP4, STYX, SMIM15, CRBN, RP11-1113L8.6, PRKACB, LANCL1, RAB4A, PTAR1, KRAS, LNPK,
NDUFA5, ZDHHC2, HCFC2, SS18, MIER3, WDR31, FAM133B, DEPDC7, DNAJB4, THAP2, TRNT1, TMEM64, TBL1XR1, SRP9, MTRNR2L3, FBXO28, MOB4, HMGB1, ZNF680, LIN7C, DCD, MMS22L, TMEM41B, PLN, PCNX4,
ABCD2, PDCD10, CARNMT1, SCAMP1, PIGK, PRPF39, G2E3, SMAD9, MGAT4A, DCUN1D4, RP11-598D12.4, GPR22, PMS1, CDC37L1, EIF3J, TMEM126B, UCHL5, SERPINA10, SLC38A11, SLC26A2, PCMTD2, SOCS4, MTRNR2L1, RASA2, AC069282.6,
CHIC1, DESI2, RP11-1023L17.1, AEBP2, SUZ12P1, CMPK1, AMMECR1, RBL1, HMGB1P19, MTRNR2L8, LZTFL1, YES1, CHAC2, B3GAT2, SLC5A3, YAF2, SVIP, AGBL3, TCEA1, ZBTB33, ZBTB41, GOPC, CYP46A1, YEATS4, TSEN15,
ZDHHC21, COPS2, TRIM59, PCNP, NPAT, ZRANB2, GCFC2, PAQR3, UBE3D, ARPP19, SREK1IP1, LRR1, NR1D2, VAMP4, SGPP1, CBX3P3, ZNF300, PIAS2, MAN2A1, ZNF681, ZMAT3, SLC16A7, PYROXD1, PIGF, SGCE,
UHMK1, FAABTP, CCDC91, ST14, CIBAR1, TEX101, GPM6B, EXOC5, TMEM135, CMC1, SULT1E1, GOLT1B, RAB28P5, MTRNR2L10, AP4E1, TIPRL, LARP4, PEX13, CREBZF, RFK, C1QTNF3-AMACR, SLC25A46, SMARCAD1, MRPL19, RSL24D1,
LYPLAL1, CASD1, CYCS, AK3, NT5C3AP1, CHORDC1, CFAP97, FAM169A, PHLDB2, EFCAB7, RDM1, DPY19L4, CPSF6, PLEKHA1, RORA, ATOSA, INSL4, NDC1, CEP85L, DNAJC19, PTPN4, WASL, RFESD, MYBL1, MTRNR2L12,
KIAA1586, ZFP14, TSLIG3B, E2F5, MRPS30, ALG10, LMBRD2, PCK1, RARRES1, SLC26A3, SLC7A11, RP11-271K11.5, GAS2, ARL17B, RP11-749H20.3, COL10A1, SMIM13, MPLKIP, ALG13, VMA21, DGCR5, ETNK1, RPE, TTC39B, TMEM267
